# Synchronize Embryo-Endometrial On-Time Success GSE113065 1

Organism: Mus musculus
Source: Enrichr library RNAseq Automatic GEO Signatures Mouse
Set type: genes differentially expressed between conditions of a GEO RNA-seq study

Up-regulated or higher (250):
Abca4, Abcc8, Acbd4, Adamts7, Add2, Ager, Alad, Arl5c, Arln, Atf7ip2, Atg4d, Atosb, Atox1, Atp6v0b, Atp6v1f, Atxn1, B4galt3, Bace2, BC029722, Bex4, Bloc1s6, Bmp1, Bmp3, Cacna2d4, Ccdc33,
Ccl27a, Cd3d, Cdc42se1, Cdk10, Cep162, Chkb, Chst9, Ciz1, Clasrp, Clcn7, Clk2, Cmklr2, Cndp2, Copz1, Cuta, Cxcr4, Cxxc1, Cyb5r1, Cyb5r3, Cyth2, D630023F18Rik, Dcaf15, Dgat1, Dll4, Dmwd,
Dnm2, Dpf2, Dynlt1b, Dynlt1c, Ebf4, Edc4, Efcab12, Ehmt2, Enpp3, Epb41l5, Ephb3, Erbb2, Erbb3, Ethe1, Exd1, Fam181b, Fam193b, Fam222b, Fbrs, Fbxl19, Fbxw9, Fhod1, Fibp, Fuom, Fxr2,
Fyb2, Gabre, Galnt14, Gata2, Gdi1, Gga1, Gga3, Galt, Glis3, Glyr1, Gm12424, Gm14292, Gm14584, Gm20605, Gm28230, Gm3650, Gm5874, Gpt2, Grb7, Grip1, Gtpbp2, Gtpbp3, H2-T7, Hdac11, Hif1a,
Hip1r, Hmga2, Hnf1b, Hook2, Hoxd4, Hoxd9, Igf2, Il20rb, Irak2, Jup, Kcnc2, Kcnj2, Kctd13, Klc2, Klc4, Krt19, Lama3, Lamb3, Ldb1, Lgi3, Lmbr1l, Sap25, Ltap1, Ltf, Map3k9,
Mapre3, Marcksl1, Mark2, Mbd6, Med10, Med15, Mettl25b, Mgll, Mier2, Mlx, Mmp11, Mrap2, Mrps6, mt-Co1, mt-Co2, Mthfsd, Ndufa3, Necap2, Neu1, Nfatc4, Nhsl3, Npas2, Nsg2, Oaz2, Ocstamp,
Oxa1l, Panx2, Pcgf2, Pde4c, Pheta1, Phex, Phf1, Phf21b, Pias3, Pitpnm3, Pkhd1l1, Pld2, Plekhg5, Poldip3, Polm, Porcn, Ppil2, Prkcd, Procr, Prr18, Psd, Psmd3, Ptov1, R3hdm4, Rab11fip1,
Rab24, Rabggta, Ramp3, Rapgefl1, Rgs4, Rnaset2a, Rnf5, Rorc, Rpl10a, Rpl10a-ps1, Rpl27rt, Rpl37a, Rps14, Rps16, Rps6kb2, S100a16, S100b, Sack1g, Sall1, Sat1, Sdf2, Sema3e, Sema4g, Sft2d1, Sft2d1rt,
Sgpp2, Six4, Slc23a1, Slc26a3, Slc27a2, Slc6a4, Slc8b1, Snrnp27, Speg, Spint1, Spire2, Spns1, Srp14, Stard3, Stc1, Strip1, Stxbp2, Suds3, Tarbp2, Tepsin, Them5, Timd2, Tlcd2, Tmbim6, Tmed4,
Tmem132a, Tmem181c-ps, Tmem63b, Tnfrsf10b, Tomm34, Tpbg, Tstd1, Ttc5, Ttll2, Ube2h, Upp2, Ushbp1, Usp17la, Vamp8, Vps37c, Vps37d, Vwa3a, Wdr83, Wfdc2, Wipf3, Ypel5, Zbtb17, Zbtb7c, Zfpl1, Zfyve19

Down-regulated or lower (248):
AB124611, AF529169, Aff3, Ahcy, Akna, Aldh1a2, Antxr2, Arhgap15, Arhgap20, Arhgap30, Arhgap45, Arhgap9, Asph, Atl3, Atp10a, Atp8b4, BC030870, Bin2, Bpifb5, Ca12, Card11, Ccbe1, Ccdc8, Ccdc88a, Ccl9,
Ccr2, Ccr5, Cd160, Cd164, Cd180, Cd2, Cd244a, Cd27, Cd300lb, Cd300ld, Cd48, Cd53, Cdh10, Ciita, Clec9a, Col15a1, Col4a5, Col4a6, Coro1a, Cotl1, Crppa, Cst7, Ctnnd2, Cx3cr1, Cyrib,
Hrh2, Crp, Dock1, Dock10, Dock2, Dock8, Dr1, Eif3j1, Eif4a-ps4, Elovl6, Eomes, Eps8, Evi2b, Fabp5, Fads2, Fam167a, Fcer1g, Fcrl2, Fermt3, Fgr, Fkbp5, Flt3, Fmnl1, Frmd4a, Galnt6,
Gcsam, Gdf10, Gfi1, Gimap3, Gimap7, Gm20458, Gmds, Gpr141, Gpr141b, Gpr171, Gpr174, Gpr18, Gpr34, Grap2, Gsdme, Gzma, Gzmb, Hck, Hcls1, Ide, Ifi209, Igf1, Il1r2, Il21r, Il2rb,
Il33, Inpp5d, Irag2, Irf8, Itgal, Itgam, Itgb2, Itgb7, Itk, Ivns1abp, Jaml, Kbtbd13, Kcnab2, Kcnd3, Kit, Klf9, Klra1, Klra10, Klra14-ps, Klra3, Klra5, Klra7, Klrb1b, Klrb1c, Klrd1,
Klre1, Klrg1, Klri1, Klri2, Klrk1, Krt83, Lama2, Lamb1, Lancl3, Laptm5, Lcp2, Lilrb4a, Lpar5, Lrrn1, Man1a2, Map2, Map3k6, Marchf1, Mcemp1, Mchr1, Mef2a, Mefv, Mpc1, Ms4a4b, Ms4a6b,
Ms4a6c, Mtmr9, Myo1f, Myo1g, Ncf4, Nckap1l, Ncr1, Niban1, Nkg7, P2ry10, P2ry12, Parvg, Pbx1, Pcdh19, Pcsk9, Pi15, Pik3cg, Pkdrej, Pkib, Plac9, Plbd1, Plek, Pnpt1, Ppfia2, Prf1,
Prss12, Psd4, Ptpn7, Ptprc, Ptprcap, Rab27b, Rab37, Rab39b, Rab8b, Rac2, Rgs18, Rgs2, Rhof, Rnaset2b, Rnf157, Ro60, Rpl10, Samd3, Samsn1, Sash3, Cd36, Scd1, Scimp, Sec14l1, Sec24d,
Seh1l, Selplg, Sh2d2a, Sidt1, Slc1a5, Slc29a1, Slc4a4, Lat2, Slfn10, Smarca1, Spink1, Spn, Sppl2a, Srl, Stap1, Stard8, Stat4, Stx11, Tbl1x, Tbx21, Tenm3, Tgfbr2, Tifab, Tigit, Tiparp,
Tlr13, Tnfrsf9, Tnfsf8, Lcp1, Traf3ip3, Trbj1-1, Trib2, Tshr, Txk, Tyrobp, Ubtd2, Ulk2, Vav1, Vit, Was, Wdfy4, Xcl1, Xcr1, Zfand4, Zfp367, Zfp595, Zfp955b, Zfp984

Study: GSE113065
